Organism: Homo sapiens
Source: Harmonizome dataset Tahoe Therapeutics Tahoe 100M Perturbation Atlas
Set type: drug perturbation
Association: gene-drug perturbation associations by differential expression of gene following drug perturbation
Measurement: gene expression by RNA-seq

Increased expression (100):
PDE4D PDGFC HDAC9 ZNF608 EGFR GAPDH HSPA8 NCEH1 RPS12 EEF1A1 EEF1G TACC2 RPL37A INTS6 MACROD2 SPTAN1 RBFOX1 RPS8 SOX6 RPS25 PDE4B RFX3 HUWE1 FER1L6 DSCAM
ANXA3 IFI16 RPL13A TM4SF1 MICAL2 PRG2 EPC2 RPS3 IGF2 FOXP1 RPS13 RPS2 FARS2 PPP1R15A ENTPD6 ZNF91 RPL26 CAMTA1 TRAPPC9 MLIP ARID5B RPL9 RPL6 LMCD1 SEPTIN9
TTC17 RPL23 AEBP2 XKR6 SGMS2 CARS1 PPP6R3 MYO5C UBR3 CMIP RPS23 ARID1A PRUNE2 PARD3B HNRNPA1 EIF3H BBS9 DIP2C EXOC4 RPS29 CCNY ZSWIM6 HEG1 MED13L LRRC7
FKTN LONRF2 DHRS2 VIPR1 ELMO1 PHLDA1 FLNA PPP1R9A CORO1C TEAD1 ARL15 DLGAP3 FUT8 CYB5B CAMK2D SUMF1 VPS50 SPRY4 UBAP2L YLPM1 RPL35A TCF7L2 FMN1 SFPQ PACS1

Decreased expression (100):
PTMA HSP90B1 TMSB4X HSPA5 RBMS3 GOLGA4 AHNAK DLG1 TXNRD1 RPS6 ADAM10 ERO1A PABPC1 HSPD1 CCND1 MTHFD1L HSP90AA1 ITGB1 RBPJ MINDY2 S100A6 WSB1 RPLP1 NPM1 EVI5
ENO2 KPNB1 CALM2 RPLP0 KHDRBS1 HDLBP PKM NUCKS1 LDHA SMC3 GNAS PGK1 FLNB TAF1D BMP10 KDM3A ZMYM2 S100A4 RBM25 B3GALT1 P4HA1 PNISR HSP90AB1 IBTK RBM39
SBF2 NF1 YWHAZ GBE1 ENOX1 SCD GARS1 RPL19 MATR3 TOP2A RHOA ACTG1 TPM4 CANX AGAP1 EZR DPYD NAP1L1 SEPTIN7 TTC28 SET USP3 CAMKMT KIF5B LMAN1
RPL4 AP3B1 PRKDC NFIA ARL6IP1 RSL1D1 MXI1 NEBL ZNF292 IRF2BP2 MSI2 HSPA9 NBEA CACNB4 EIF4A2 TNFRSF11B TXNIP CBX3 TOMM20 MYL12B DEK ARID2 SLC1A3 VDAC1 SSBP2

Gene set: Lapatinib ditosylate_SNU-1
Lapatinib ditosylate perturbation in SNU-1 cell line (Tahoe Therapeutics)
